Gene list: AC-67-PZ77_10uM
Species: Homo sapiens
Database: Harmonizome dataset NIBR DRUG-seq U2OS MoA Box Gene Expression Profiles
Description: Dose=10uM, Lorlatinib, inhibitor of ALK targeting ALK, ROS1 (Novartis, 71731823)
Link: https://pubchem.ncbi.nlm.nih.gov/compound/71731823
Set type: drug perturbation
Association: gene-drug perturbation associations by differential expression of gene following drug perturbation
Measurement: gene expression by RNA-seq

Increased expression (16):
- S100A6 (S100 calcium binding protein A6)
- S100A2 (S100 calcium binding protein A2)
- LGALS3BP (galectin 3 binding protein)
- ARF6 (ARF GTPase 6)
- HRNR (hornerin)
- TAGLN (transgelin)
- KRT17 (keratin 17)
- PMEPA1 (prostate transmembrane protein, androgen induced 1)
- MT2A (metallothionein 2A)
- PPIB (peptidylprolyl isomerase B)
- TIMP1 (TIMP metallopeptidase inhibitor 1)
- OCIAD2 (OCIA domain containing 2)
- ANXA2 (annexin A2)
- LRRC8A (leucine rich repeat containing 8 VRAC subunit A)
- PHC2 (polyhomeotic homolog 2)
- PSMB3 (proteasome 20S subunit beta 3)

Decreased expression (7):
DDIT4, HSPA1A, VCP, DHRS2, RPS29, CCT7, GAPDH
